Organism: Homo sapiens
Source: Enrichr library HDSigDB Human 2021
Set type: gene signatures collected for Huntington's disease research
Resource: https://www.hdinhd.org/

Genes (42):
PENK PHEX GPR52 SFMBT2 CNTNAP3 ABI3BP DDIT4L PLK5 SCN4B S100A10 GPR6 CNTN5 HTR1B CAMK1G CIART GABRA2 PPP4R4 GPX6 KRT9 PDP1 CNTNAP3B INSIG1 CA12 EGR2 RGS11
PDE10A HOMER1 RYR1 OSBPL8 SLC4A11 RGS14 KCNG1 RBP4 CNTNAP3C DUSP18 CHRNA4 TRANK1 DUSP14 CNR1 CNTN4 NETO2 TMC3

Gene list: Expression In Caudate Nucleus Of 12 Mon HdhQ150 HD Mice GSE32417
Study: GSE32417
